Organism: Homo sapiens
Source: Enrichr library LINCS L1000 Chem Pert
Set type: genes differentially expressed after treatment with a drug or compound
Resource: https://clue.io/

Up-regulated or higher (36):
- AUTS2 (activator of transcription and developmental regulator AUTS2)
- SEC14L1 (SEC14 like lipid binding 1)
- SERPINA1 (serpin family A member 1)
- CEP15 (centrosomal protein 15)
- CHAC1 (ChaC glutathione specific gamma-glutamylcyclotransferase 1)
- ERAP2 (endoplasmic reticulum aminopeptidase 2)
- CCNG2 (cyclin G2)
- CADM1 (cell adhesion molecule 1)
- HMOX1 (heme oxygenase 1)
- WFS1 (wolframin ER transmembrane glycoprotein)
- PIK3IP1 (phosphoinositide-3-kinase interacting protein 1)
- KDM3A (lysine demethylase 3A)
- NEBL (nebulette)
- CES1 (carboxylesterase 1)
- NRCAM (neuronal cell adhesion molecule)
- LDLR (low density lipoprotein receptor)
- TSC22D3 (TSC22 domain family member 3)
- ABCC1 (ATP binding cassette subfamily C member 1 (ABCC1 blood group))
- TUBA1A (tubulin alpha 1a)
- USP6NL (USP6 N-terminal like)
- HILPDA (hypoxia inducible lipid droplet associated)
- DHRS2 (dehydrogenase/reductase 2)
- RPS11 (ribosomal protein S11)
- HSPA1A (heat shock protein family A (Hsp70) member 1A)
- DDIT4 (DNA damage inducible transcript 4)
- SAP30 (Sin3A associated protein 30)
- SAT1 (spermidine/spermine N1-acetyltransferase 1)
- G0S2 (G0/G1 switch 2)
- RHOB (ras homolog family member B)
- SCNN1A (sodium channel epithelial 1 subunit alpha)
- MYRF (myelin regulatory factor)
- IFI27 (interferon alpha inducible protein 27)
- SCD (stearoyl-CoA desaturase)
- INHBA (inhibin subunit beta A)
- NTRK2 (neurotrophic receptor tyrosine kinase 2)
- UCHL1 (ubiquitin C-terminal hydrolase L1)

Down-regulated or lower (23):
- AQP3 (aquaporin 3 (Gill blood group))
- CA2 (carbonic anhydrase 2)
- CBR3 (carbonyl reductase 3)
- CHN1 (chimerin 1)
- DDX3Y (DEAD-box helicase 3 Y-linked)
- DENND2D (DENN domain containing 2D)
- EFNB2 (ephrin B2)
- FABP1 (fatty acid binding protein 1)
- GRB14 (growth factor receptor bound protein 14)
- IGL (immunoglobulin lambda locus)
- ITPRID2 (ITPR interacting domain containing 2)
- LSM5 (LSM5 homolog, U6 small nuclear RNA and mRNA degradation associated)
- LXN (latexin)
- MMP12 (matrix metallopeptidase 12)
- MYLK (myosin light chain kinase)
- OLA1 (Obg like ATPase 1)
- PLA2G2A (phospholipase A2 group IIA)
- PLK1 (polo like kinase 1)
- RARRES1 (retinoic acid receptor responder 1)
- SLC27A2 (solute carrier family 27 member 2)
- SMPDL3A (sphingomyelin phosphodiesterase acid like 3A)
- SPP1 (secreted phosphoprotein 1)
- SRSF7 (serine and arginine rich splicing factor 7)

Gene set: LJP005 SKBR3 3H-neratinib-10
